Organism: Homo sapiens
Source: Harmonizome dataset Tahoe Therapeutics Tahoe 100M Perturbation Atlas
Set type: drug perturbation
Association: gene-drug perturbation associations by differential expression of gene following drug perturbation
Measurement: gene expression by RNA-seq

Increased expression (100):
HSP90AB1 MCL1 IGF2BP2 NRG1 ITGA2 SQSTM1 IMMP2L PUM2 PDE10A STK24 BICD1 STC1 TTC3 SND1 SVIL BRIP1 PDLIM5 MEF2A SPOCK1 MACF1 PRELID2 YWHAE ATP2B1 PTGS2 PNISR
SLC44A1 TBL1XR1 APBB2 PDE4D RAD51B PHLDA1 OXSR1 GPRC5A FTH1 ARHGAP5 VCL PCBP2 CDH13 AUTS2 HUWE1 NCKAP1 SYNE2 TXNRD1 RACK1 MMP1 RTN4 MAGI2 RPL26 HSP90AA1 ANKRD11
CDC42BPA TBC1D22A AKAP13 NAP1L4 UGCG SERPINE2 PATJ VMP1 SMAD3 ZSWIM6 UBA6 AKAP12 RPS12 LDHA RPL12 INHBA SENP6 AK1 DLG1 ESYT2 NPM1 ATXN1 CTNNA1 FMNL2 EIF4G2
TCF12 HMGA2 CLTC USP3 HNRNPC SERPINE1 RORA GRB10 RPS3 EEF2 PMEPA1 ZBTB20 LOC112694756 RUNX1 PDE4B TRIO PTPN12 APP CDH11 DOP1B KMT2E ZNF292 ERC2 NF1 RABGEF1

Decreased expression (100):
- GAPDH (glyceraldehyde-3-phosphate dehydrogenase)
- IGF2 (insulin like growth factor 2)
- GNPDA1 (glucosamine-6-phosphate deaminase 1)
- ROBO2 (roundabout guidance receptor 2)
- P4HA1 (prolyl 4-hydroxylase subunit alpha 1)
- HSP90B1 (heat shock protein 90 beta family member 1)
- EFNA5 (ephrin A5)
- ELL2 (elongation factor for RNA polymerase II 2)
- FTL (ferritin light chain)
- HELZ (helicase with zinc finger)
- TMSB10 (thymosin beta 10)
- FAM13A (family with sequence similarity 13 member A)
- VIM (vimentin)
- PLOD2 (procollagen-lysine,2-oxoglutarate 5-dioxygenase 2)
- TPT1 (tumor protein, translationally-controlled 1)
- ZCCHC7 (zinc finger CCHC-type containing 7)
- ERO1A (endoplasmic reticulum oxidoreductase 1 alpha)
- NFIA (nuclear factor I A)
- NAP1L1 (nucleosome assembly protein 1 like 1)
- FNDC3A (fibronectin type III domain containing 3A)
- UBR5 (ubiquitin protein ligase E3 component n-recognin 5)
- RICTOR (RPTOR independent companion of MTOR complex 2)
- HSPA5 (heat shock protein family A (Hsp70) member 5)
- PABPC1 (poly(A) binding protein cytoplasmic 1)
- EXT1 (exostosin glycosyltransferase 1)
- GBE1 (1,4-alpha-glucan branching enzyme 1)
- TFG (trafficking from ER to golgi regulator)
- TENM3 (teneurin transmembrane protein 3)
- KDM4C (lysine demethylase 4C)
- TPR (translocated promoter region, nuclear basket protein)
- BAZ2B (bromodomain adjacent to zinc finger domain 2B)
- SEC31A (SEC31 homolog A, COPII component)
- RYBP (RING1 and YY1 binding protein)
- AKAP9 (A-kinase anchoring protein 9)
- SEMA3A (semaphorin 3A)
- RPLP1 (ribosomal protein lateral stalk subunit P1)
- PRKCA (protein kinase C alpha)
- CCNI (cyclin I)
- ARID2 (AT-rich interaction domain 2)
- CNOT2 (CCR4-NOT transcription complex subunit 2)
- MARCHF6 (membrane associated ring-CH-type finger 6)
- FGFR2 (fibroblast growth factor receptor 2)
- OGA (O-GlcNAcase)
- ETNK1 (ethanolamine kinase 1)
- RBPJ (recombination signal binding protein for immunoglobulin kappa J region)
- CDKAL1 (CDKAL1 threonylcarbamoyladenosine tRNA methylthiotransferase)
- KDM2A (lysine demethylase 2A)
- KANSL1 (KAT8 regulatory NSL complex subunit 1)
- BASP1 (brain abundant membrane attached signal protein 1)
- SCD (stearoyl-CoA desaturase)
- ARFGEF2 (ARF guanine nucleotide exchange factor 2)
- PGK1 (phosphoglycerate kinase 1)
- RAB10 (RAB10, member RAS oncogene family)
- PRKDC (protein kinase, DNA-activated, catalytic subunit)
- PDIA3 (protein disulfide isomerase family A member 3)
- MATR3 (matrin 3)
- GARS1 (glycyl-tRNA synthetase 1)
- RPL8 (ribosomal protein L8)
- ASPH (aspartate beta-hydroxylase)
- COL5A2 (collagen type V alpha 2 chain)
- ERBIN (erbb2 interacting protein)
- DOCK5 (dedicator of cytokinesis 5)
- RPL32 (ribosomal protein L32)
- P4HB (prolyl 4-hydroxylase subunit beta)
- MAML2 (mastermind like transcriptional coactivator 2)
- NCOR1 (nuclear receptor corepressor 1)
- NFAT5 (nuclear factor of activated T cells 5)
- CXCL8 (C-X-C motif chemokine ligand 8)
- PITPNC1 (phosphatidylinositol transfer protein cytoplasmic 1)
- KDM3A (lysine demethylase 3A)
- NKD1 (NKD inhibitor of Wnt signaling pathway 1)
- HOOK2 (hook microtubule tethering protein 2)
- ITGB1 (integrin subunit beta 1)
- LMO7 (LIM domain 7)
- CHD9 (chromodomain helicase DNA binding protein 9)
- GNB1 (G protein subunit beta 1)
- GNAS (GNAS complex locus)
- ROBO1 (roundabout guidance receptor 1)
- RPL37A (ribosomal protein L37a)
- EGFR (epidermal growth factor receptor)
- RAB7A (RAB7A, member RAS oncogene family)
- CANX (calnexin)
- ZFHX3 (zinc finger homeobox 3)
- RPL34 (ribosomal protein L34)
- EIF1 (eukaryotic translation initiation factor 1)
- B2M (beta-2-microglobulin)
- RBM39 (RNA binding motif protein 39)
- NAMPT (nicotinamide phosphoribosyltransferase)
- HSPD1 (heat shock protein family D (Hsp60) member 1)
- FN1 (fibronectin 1)
- SRRM2 (serine/arginine repetitive matrix 2)
- MBNL1 (muscleblind like splicing regulator 1)
- SAMD4A (sterile alpha motif domain containing 4A)
- PKM (pyruvate kinase M1/2)
- WSB1 (WD repeat and SOCS box containing 1)
- CD46 (CD46 molecule)
- RBM25 (RNA binding motif protein 25)
- PTK2 (protein tyrosine kinase 2)
- SLC2A3 (solute carrier family 2 member 3)
- ERRFI1 (ERBB receptor feedback inhibitor 1)

Gene set: Sapanisertib_NCI-H596
Sapanisertib perturbation in NCI-H596 cell line (Tahoe Therapeutics)
